K562 FULVESTRANT 10NM 24H
Homo sapiens, Enrichr library Sciplex Drug Perturbation Signatures 2025

Set type: genes differentially expressed after treatment with a drug or compound
Resource: https://jaspar.elixir.no/

Up-regulated or higher (500):
AAK1, AARS1, AATF, ABHD5, ACTN4, ACTR3, ACVR1, ADAM10, ADGRB3, ADGRV1, AFDN, AFF4, AFTPH, AGO3, AHCYL1, AHI1, AK1, AKAP12, ALS2, ANKRD10, ANKS3, ANO10, ANTXR2, ANXA11, APLP2,
APRT, APTX, ARHGAP5, ARHGAP6, ARHGEF12, ARID1A, ARPC2, ASAP1, ASPH, ATE1, ATF6, ATF7IP2, ATG7, ATL2, ATP11B, ATP11C, ATP6V0A1, ATRX, AURKAIP1, BDP1, BTBD7, BUD23, CALU, CAVIN1, CBL,
CCDC91, CCNF, CCNT1, CCNY, CD46, CD47, CDK12, CDK13, CENPU, CEP250, CERS4, CERS6, CHD4, CKAP5, CLEC16A, CLINT1, CLIP1, CLIP2, CLSTN1, CLTCL1, CMC4, CMIP, CMPK1, CNNM2, CNOT4,
CNTNAP2, COA1, COPB1, COX6B1, CPEB4, CPED1, CREB3L2, CSNK1A1, CSNK2A2, CSPP1, CSTF3, CTSC, CTTN, CUX1, CXXC5, DCAF6, DDX39B, DDX59, DEK, DENND4A, DGCR8, DHX29, DHX30, DHX9, DIAPH3,
DLAT, DMD, DMTF1, DMXL1, DMXL2, DNAJB6, DSCAM, DYM, EEA1, EIF3A, EIF4A2, ELAPOR2, ELAVL1, ELF2, ELL2, ELOA, ELP4, ENSA, ENTPD5, EPB41, EPS15, ERBIN, ESRRB, EVI5, EXOC6,
EXOC6B, EXOSC10, FAF1, FAM228B, FARP2, FARS2, FASN, FBXL13, FBXO28, FBXO42, FBXO9, FBXW8, FKBP11, FLNB, FLVCR1, FNBP1, FNDC3B, FOXK2, FOXP1, FYCO1, G2E3, GALK2, GATAD2A, GATAD2B, GCLC,
GCNT2, GDA, GDAP2, GLB1, GLG1, GMCL1, GNAQ, GOLGA4, GON4L, GRB10, GTF2H1, GUSB, HACD3, HERC4, HEXB, HIPK3, HIRA, HLCS, HMBOX1, HNRNPC, HOOK2, HSDL2, HSP90AA1, HUWE1, HYCC1,
ICE1, IGF2BP3, IGSF1, IL10RB, INO80, INVS, IP6K2, IQGAP1, IREB2, ITFG1, ITGA5, ITSN1, KAT6A, KDM4B, KDM5B, KDM6A, KDM7A, KHDC4, KIAA1958, KIF2A, KLF3, KMT2C, KPNA6, KSR1, LARP1,
LASP1, LEPROT, LIMS1, LINS1, LMAN1, LOXL2, LRIG2, LRP12, LRP6, LRPPRC, LRRFIP1, LUZP1, LYN, MACF1, MACO1, MAGOHB, MAML2, MANBA, MAP3K7, MAP4K3, MARCHF3, MARCHF6, MAU2, MBD5, MBTPS1,
MCPH1, MCTS1, MED27, MINDY2, MIPOL1, MKLN1, MMAB, MOB1B, MON2, MOV10, MPZ, MRPL30, MRPS25, MTA1, MYL6B, MYO9A, NALF1, NARS2, NBAS, NBR1, NCAM2, NCOA1, NDRG2, NEK1, NELFE,
NGLY1, NLRP1, NME7, NOL10, NOP56, NPEPPS, NPLOC4, NPRL3, NQO1, NR3C1, NRDC, NRIP1, NSMCE2, NSUN6, NTAN1, NUFIP2, NUP62, NUP88, OGT, OLA1, OR8A1, OSBPL5, OSBPL8, OTUD5, P4HA1,
PABPC1, PACS1, PARD3B, PCDHB16, PDIA6, PDLIM5, PDS5A, PEAK1, PFKFB4, PHACTR4, PHIP, PICALM, PIK3C3, PIK3CB, PIP5K1B, PIP5K1C, PKM, PKN2, PLEKHA2, PMM2, POLG2, POLK, PPM1B, PPP1R12B, PPP2R5A,
PPP2R5C, PPP4R2, PPP4R3B, PRDM2, PRDX5, PRKAG1, PRKCA, PRKCB, PROSER3, PSME4, PTEN, PTGES2, PTK2, PTPN4, PTPRA, PTRH2, PXDN, R3HDM2, RAB10, RAB1A, RAB31, RABGGTB, RARS1, RASA2, RB1CC1,
RBM15, RBM41, RCOR1, RERE, RETREG3, RFX2, RHAG, RHOBTB3, RHOG, RICTOR, RLF, RNF149, ROCK1, RPL18A, RPL31, RPL32, RPRD1A, RPS2, RPS27A, RPS6KA3, RPS6KA5, RPS6KC1, RSL1D1, RSRC2, RTF1,
RUNX1, RYBP, SAFB, SAMSN1, SBNO1, SCAMP2, SCFD1, SCN9A, SEC24B, SELENOI, SERTAD2, SESN1, SESN2, SETD5, SETX, SGMS1, SH3KBP1, SIAH2, SIMC1, SLC25A13, SLC2A3, SLC30A5, SLC30A6, SLC33A1, SLC38A2,
SLC38A9, SLC6A8, SLC71A2, SLIT2, SLTM, SMAD2, SMC1A, SMCHD1, SMURF1, SMURF2, SND1, SNW1, SNX29, SORBS1, SOS1, SPAG9, SPG7, SPIRE1, SRFBP1, SRRM2, STAT5A, STC2, STIL, STIM2, STRN,
STRN3, STT3A, STX12, STXBP5, SYCP2, SYCP2L, TAC4, TAF1, TAF15, TAF8, TANK, TAOK3, TBC1D4, TBC1D5, TBC1D9B, TBCE, TBL1X, TCF12, TCF20, TCF7L2, TENT2, TET1, TEX15, TFDP2, TFPI,
TFR2, TGFBR3, TGOLN2, THRB, THUMPD2, TJP1, TM9SF3, TM9SF4, TMEM117, TMEM135, TMEM165, TMEM245, TMEM273, TMEM41B, TNPO1, TOP2B, TP53BP1, TRAM2, TRIM24, TRIM33, TRIM44, TRIT1, TUBA1B, TUBB6, TUSC3,
TUT4, TXN2, TXNRD1, UBA1, UBE2D2, UBE2H, UBE2K, UBE4B, UBN1, UBN2, UBR3, UBXN7, UFD1, UGGT1, UNK, UPF2, USO1, USP20, USP34, USP45, VAC14, VCPIP1, VDAC3, VPS13B, VTI1A,
WAPL, WDR26, WT1, XKR3, XPO1, XPO6, XPOT, YARS1, YES1, YLPM1, YTHDC1, YWHAE, ZCCHC7, ZDHHC17, ZEB2, ZFAND6, ZFPM2, ZFR, ZMIZ1, ZNF106, ZNF124, ZNF318, ZNF638, ZNF654, ZRANB2

Down-regulated or lower (498):
ATG10, VPS13D, ZNF718, LMAN2, ANKRD28, GPATCH4, KANK2, HSP90B1, GATA2, INPP5A, ANLN, PKP4, KREMEN1, TRAPPC12, BRI3BP, UIMC1, SSR2, GSE1, DHDDS, NUP214, NDUFB9, HLTF, BZW2, MYO18B, EZR,
TOP1, GTPBP10, ARHGAP11B, ECM1, VRK1, CTSD, AKAP9, TIMM17A, LRIF1, ZFYVE9, SLC3A2, DDX56, GAR1, PPP4R1, DIP2B, TOPBP1, SRPK2, GNB1, TUBB, IP6K1, VCL, VKORC1L1, VPS72, TBC1D8, ZC3HC1,
CSNK1G3, CRPPA, NVL, SLC25A37, PCBD2, NUP98, CNKSR3, RPL8, LAMP2, SSR4, CHST11, SF3B2, MFSD8, TMEM63B, HBG1, NUDT5, RPUSD3, RYR1, LUC7L, GFPT1, STIP1, PRKAR1B, LCOR, DDOST, SLC39A11,
TIMELESS, CENPP, CLASP2, TFCP2, BAZ1A, GNPDA1, EEFSEC, RPL5, TAPBP, AFF1, TBC1D14, NDFIP1, NOP2, CCNI, TMBIM6, ARPC5, CHD1, BRAF, PUS7, SSBP3, WDTC1, SSR3, HSPA5, ASF1B, PRNP,
CSDE1, CALN1, RBBP6, NAP1L4, TMED5, UBE2D3, KCTD3, NUP210, NCK1, KANSL1, EML2, DNAJC9, CNST, RPS14, FANCA, PRR14L, BRIP1, GAPVD1, DYRK1A, BLM, TPR, PHTF1, RANBP1, SEMA4B, CYFIP1,
SLC4A2, SLC1A5, CSE1L, RAD51B, SRSF3, ZNF789, CAPRIN1, UBAC2, PPIL2, NFX1, ANK1, POMP, DCAF10, ZNF609, TNRC6B, SLAIN2, GTF3C4, MMS22L, ABHD2, ETV6, NUCB1, RPLP2, PRKCSH, NUP107, CLIC4,
RHOH, ELOF1, RPF2, ADCY8, MFSD12, NFYC, STIM1, HSP90AB1, CPEB1, SCLT1, UQCRH, STAT5B, CIZ1, TSG101, TUBB4B, RBM26, ACOD1, PHC3, TCERG1, ERI3, COXFA4, ACTR3B, MEIS2, RUFY1, GRB2,
RMND5B, SPG11, WDR7, EVL, KRIT1, PDE4D, MAP3K2, HOMER2, MTOR, GLYR1, CR1L, FLNA, LIN9, PRELID2, ALG8, RPS6, ACACA, VWA8, RPL13A, RPL37A, ARFIP1, OGFOD3, NSD1, KAZN, TRRAP,
ABCB7, BSG, FNBP4, PPIB, ELP2, POLA1, SMYD3, SZRD1, HERC2, RBMX, SENP1, PTPRJ, HDAC2, SBNO2, MBNL1, AGFG1, PLOD1, ETF1, NCOA7, UVRAG, MKI67, MED12, NUP153, CCT3, NAA15,
SLC12A9, CYB561, CD151, PDSS1, SET, RBL1, SIPA1L3, SAE1, KRI1, ARID3A, ZNF618, ATP2A2, HP1BP3, TBCD, PRKRIP1, PHKB, PDIA4, PCDH9, CBFA2T2, ZNF562, EPRS1, RSU1, SCAP, ENO1, RNF115,
UCHL5, UBAC1, CDC42BPA, RREB1, ELOVL6, DLGAP3, TRIM27, GPBP1, ZMYM4, PDIA3, CTBP2, CDK17, RESF1, ZC3H4, MICAL3, SMARCA4, ARID4B, RPS3, MYB, S100PBP, GAB3, FBH1, SMIM14, MTCH2, COPS2,
MTMR3, WAC, KLHDC10, RIPOR3, SEPTIN9, UBA6, SFTPA2, GTF2IRD1, CENPF, TMEM267, FANCI, WDR36, SATB2, EEF1D, RHEB, PRRC2B, ATXN7L1, RBBP5, NDUFS4, SPRED1, RHOA, THOC1, FAM222B, CYB5B, PRKCI,
NUSAP1, CLN6, DDX10, RBM6, UBE3C, VPS54, CELF1, ZYG11A, GAK, MKRN1, PPA1, SH2B3, POTEF, METTL15, LOC112694756, IARS1, PRKDC, FAM135A, PROS1, SIK3, JMJD1C, SLC35E2B, MAPKAP1, MFN2, PDE8A,
RPL29, NUP160, MARF1, MND1, ILRUN, ATAD3A, SETD2, SSBP1, PRAME, CLTC, PTMA, TMEM209, TRPS1, FDPS, HBG2, TMC6, MYCBP2, NDUFS1, PITPNA, DST, DNA2, SLC35D4, GPSM2, PABPC4, CENPE,
PARD3, HSPB1, ZC3H12C, FCHSD2, PHF20, FANCC, ANKRD17, EPM2AIP1, UBE3A, NDUFS8, SCFD2, ABCA3, PA2G4, TRIP12, ALMS1, ARHGAP18, PFDN1, CTNNA1, LATS1, SMIM44, TEAD1, HNRNPU, PNPT1, YWHAG, FHIT,
SPATS2, MED13, GOLGA2, KIF15, CYCS, PARP1, EIF3H, ATXN2, EFTUD2, SOD1, TBL1XR1, DENND1A, FRS2, DNMT1, CSMD1, MSN, PUM1, LRP5, CEP85L, DCAF7, UBR1, USP32, GRSF1, ADGRE2, PDSS2,
NSD3, VIM, EIF4G1, XRCC5, SLMAP, SNRPD2, GAPDH, CLPTM1, PHLPP2, ST6GAL1, PRPF6, RC3H1, FAM120B, ATXN10, RBFOX2, ZMYND8, ZNF518A, ACBD6, DDX46, FAM178B, VOPP1, NMU, SRP72, PI4KA, NOP58,
ATAD2, RELN, PTPN2, FAM171A1, RNF215, ARK2N, ZNF586, RHOT1, SLC7A1, BIRC6, PPP2R2A, POLR1A, NR2C2, GABRE, ATF5, UPF3A, LARP4B, CTNNB1, MLLT10, RANBP10, GSTP1, ABL1, RABGAP1, ARID1B, SLC19A1,
SYNJ2, VAPA, RPS18, AFG2A, YTHDF2, ADNP, EDARADD, HDAC1, WDR33, BTAF1, USP47, GART, UPF1, SCAND3, AKAP11, NFIA, DTNBP1, ZDHHC14, XXYLT1, AIG1, METAP1, PRKAR2B, MPRIP, APBA2, TYK2,
IMMP2L, USP49, NEDD4L, RAN, WWOX, DYNC1LI1, MYLIP, STK24, EXOC4, SLC38A1, PSMD5, MUSK, RPS11, MYADM, PANK3, ATRN, KNTC1, UBE2J2, TIMM44, TIMM23, CDKAL1, TET3, IMMT
